Gene set: LJP009 MCF7 24H-CGP-60474-0.12
Species: Homo sapiens
Database: Enrichr library LINCS L1000 Chem Pert
Set type: genes differentially expressed after treatment with a drug or compound
Resource: https://clue.io/

Up-regulated or higher (137):
ACADVL, AHCYL1, AKR7A2, ALCAM, ALDH1A3, ALDH2, ALDH5A1, AMFR, ANOS1, ANXA11, ARPC1B, ATP5F1D, BAG1, BBLN, BSCL2, CALD1, CAMP, CAV1, CAV2, CCN2, CD320, CD47, CD81, CDC42, CFD,
CKB, CLTB, COG5, COL3A1, COL5A2, COTL1, COX8A, CPM, CRTAP, CTTN, CXCL1, CXCL8, CYB5A, CYBRD1, DBN1, DDX3Y, DHCR24, DRAP1, DUSP1, EIF1AY, EIF5A, ENO1, ENO2, ENSA, EPHX1,
FCGR3B, FMO2, FOLR1, FOSB, GAMT, GFUS, GNS, GPM6A, GPX1, GRN, GSTM3, GSTP1, HCAR3, HIP1, HLA-C, HLA-DQA1, HSP90B1, IFI30, IFITM1, IFITM2, IFITM3, IFT57, IL13RA2, ISG15, ISYNA1,
ITGB5, KDM5D, LAMP3, LCN2, LIG1, LRBA, MAN2B1, MAOA, MDFIC, ME1, MEIS2, METRN, MLF2, MRPL23, MSN, MSRB2, MSX1, MT1E, MX1, NDUFB2, NMU, NQO2, OLFM4, OS9, P4HB,
P4HTM, PEBP1, PFKM, PGGHG, POLR2E, POLR2L, PRAF2, PRAME, PRKAR2B, PSMB9, PSPH, PYCR1, QDPR, RPIA, RPS4Y1, RSAD2, RUBCNL, SEL1L3, SERPINB1, SERPING1, SHTN1, SMYD3, SORD, STC1, TBC1D9B,
TENT5A, TFPI2, TMEM45A, TPI1, TPM2, TSPAN4, TTC3, UQCR11, UROS, VTCN1, WSB1, XAF1

Down-regulated or lower (158):
ABAT, ABCF3, ABL1, ADGRG2, ADNP, AHNAK2, AKR1C2, AKR1C3, ARHGEF3, ASXL1, ATMIN, B3GNT1, BAG3, BAG5, BAMBI, BLCAP, CA12, CALM3, CANT1, CCNA2, CCNB2, CCNF, CCNG2, CD24, CDK7,
CDKN1B, CDS2, CEP350, CEP76, CGRRF1, CHORDC1, CREBBP, CRNKL1, DAAM1, DBF4, DCPH1, DDX3X, DHRS2, DKK1, DLK1, DNAJB1, EAPP, EED, ELOVL2, ESR1, FEM1B, FGB, FOXJ3, GATA3, GCH1,
GINS1, GPSM2, GPX2, GSPT2, H2AX, HNRNPA1, HSPA1A, HSPA6, HSPA8, HSPH1, ICAM2, IER5, IGF1R, IGFBP5, IMP3, IRS2, ISG20L2, IVNS1ABP, JMJD6, KIN, KIZ, KRT14, KRT15, MAFF, MAL,
MAPKAPK5, MARCKS, MED17, MELK, METTL18, MGP, MREG, MTSS1, MYBL1, NEAT1, NET1, NGDN, NOL11, NOP56, NRIP1, NUP153, NUP62, NXT1, OPN3, PACSIN3, PALB2, PCLAF, PCNA, PDCD10, PDZRN3,
PHF20, PIGC, PKIA, PLIN2, PLK1, PLPP3, POLE2, POLG2, PRP4K, PRPF4, PSD3, PTRH2, PTX3, RAE1, RANBP6, RFC4, RNF111, RNMT, RNPS1, RPP38, RRS1, S100P, SCAND1, SEC24B, SEL1L,
SERPINB5, SETX, SLC19A2, SLC38A1, SLC38A2, SNRPB2, SNX5, SORL1, SOX4, SPINK1, TACSTD2, TASOR2, TBL1XR1, TBP, TCP1, TFF1, TGIF1, TIMM9, TLE1, TMX4, TNC, TOB1, TRIM29, TSPYL5, TUBB2A,
UBE2C, USP1, USP7, XBP1, XIST, ZFP36L2, ZHX2, ZNF185
